# anisomycin-6764

Organism: Homo sapiens
Source: Harmonizome dataset CMAP Signatures of Differentially Expressed Genes for Small Molecules
Set type: small molecule perturbation
Association: gene-small molecule associations by differential expression of gene following small molecule perturbation
Measurement: gene expression by microarray

Increased expression (99):
SQSTM1 PDE4B HDAC9 CYP1A1 CDKN1A TNFAIP3 PPP1R15A PTGER4 CYP1B1 CXCL3 H2BC7 BAIAP2 ATF3 RHOB H2BC4 IL33R TXNIP ADAMTS1 H2BC9 GEM RND1 UGCG H3C10 SOX4 ALOXE3
LPAR6 JUN H1-2 IL24 PMAIP1 ZFP36 H2AC25 H2BC21 KDM6A FOSB MT1F ARL14 DMBT1 ABCC9 H2BC5 PTHLH MT1HL1 H2AC8 HBEGF MT1M COL4A6 TUFT1 CDKN1C LAMA2 FOS
SAMD4A CXCL2 KLF6 SGK1 DUSP10 H2AC11 SLC30A1 EDN1 GADD45B IL6 FOSL2 BTG2 BIRC3 CCN2 KMO H4C8 H2BC6 INHBA KITLG EGR1 BMP2 GATA6 H2BC11 PTGS2 LIF
SAT1 MT1H ANGPTL4 DHRS2 STC2 H1-6 IL1A H2BC10 TEX14 H2BC8 H3C2 MAST4 MAFF NEDD9 RPL3L MT1X H4C4 DHRS9 NR1H4 DUSP1 ARC CCN1 ADM IL11

Decreased expression (100):
CDC7, SCAI, P2RY2, NINL, OTUB2, VANGL1, HOXA10, GUCY1A1, PSRC1, FZD3, NUBPL, SDC3, STBD1, MGC12488, LRRC42, MANSC1, NUP62, CHAF1A, NREP, PPP1R26, GET1, C1orf174, ARMC7, LRRC37A3, NACC2,
GUSBP3, JCAD, HILPDA, ITPKB, RAI14, ERCC6L, FAM171A1, GTF2H2B, RPP25, TMEM51, EFNA3, FZD2, ZNF365, GEMIN6, MSL1, APOL6, ANOS1, PLK1, BSPRY, KCNJ8, S100PBP, SKP2, HJURP, CENPB, ATG16L1,
ACVR2B, EFNA4, NDE1, ABHD8, KLF11, ZNF318, LHX6, NXT1, AGAP1, ABCC5, MAP4K2, TBL1XR1, ZDHHC14, CCDC51, WNT5A, AXIN1, HEY1, CORO1A, TRAF5, CBX8, RUFY2, CBR3, SMARCAL1, KIFC1, TRIP10,
SLC61A1, SHROOM2, BCL9, RASSF2, LPCAT1, MUM1, CCNJL, SALL2, DNAAF2, CERK, MAP6D1, HOXB13, LMNB1, PRAME, C1orf216, ARB2A, FZD4, UBL4A, SLITRK5, TRIB3, APOBEC3C, TNFRSF1A, NTSR1, XYLT2, MXD3
